Organism: Rattus norvegicus
Source: Enrichr library DrugMatrix
Set type: genes differentially expressed in rat or human cells and tissues after a compound
Resource: https://ntp.niehs.nih.gov/drugmatrix/

Up-regulated or higher (231):
Ppp4r1 Fyttd1 Map3k12 Pgam1 Klc2 Spcs3 Fth1 Prpf6 Cog2 Pip5k1c Chd4 Tmem256 Rabep1 Map4k3 Scn1b Wdr37 Prps1 Stx1b Atp5f1d Naa60 Ibsp Ppp3ca Lgi3 Pdk1 Gpatch8
Rnf112 Msl2 Bltp1 Zfp219 Spop Mtm1 Cnp Tmem59l Glod5 Pnpla2 Baiap2 Irf2bpl Zup1 L3mbtl2 Ttll5 Comtd1 Hnrnpa1 Man2c1 Cbfb Anp32e Gpr21 Ghdc Rab11fip5 Il16 Vdac2
Anapc5 Map1a Egr2 Anapc1 Hmgn3 Ttc1 Dhx16 Usp20 Vmp1 Akap12 Rap1gap Use1 Notch2 Pklr Bcap31 Vps51 Aldoc Ints14 Gars1 Gsta2 Rheb Astn1 Atp1b1 Ddx1 C17h6orf62-ps1
Gstm1 Tbc1d14 Fam107a Guk1 Ndufv2 Shank3 Copa Med25 Dzip1 Macroh2a1 Armcx3 Gnao1 Ubr4 Ecpas Fam98b Cabp1 Syt4 Cnot10 Atp13a1 Smim7 Ddx42 Morc3 Tmem178a Cadm3 Ckap5
Rtn1 Mrfap1 Ankrd46 Pts Dnajc9 Dab2ip Klf9 Stt3b Oxsr1 Per1 Rab6a Cd74 Ppp1cc Itga7 Rnf7 Tspyl4 Ei24 Trappc13 Abhd6 Abcb10 Atp6ap2 Brpf1 Cdc42bpb Septin5 Plec
Atosa Rps6 Rufy3 Plcg1 Gpcpd1 Rrp7a Tob2 Cs Mag Inpp4a Btbd2 Pxmp2 Dhrs7 Slc12a2 Ncoa1 Mfge8 Cplx2 Mrps5 Mat2b Rasl10b Psma5 Cggbp1 Dusp8 Uso1 Neurod1
Zfp142 Kcna2 Pdpk1 Pabir1 Hhatl Sesn1 Ctnnbl1 Tpd52l2 Tcp1 Rmnd5a Dot1l Phpt1 Purg Zfx Prpsap2 Apeh Stmn3 Itm2c Pmpca Phyhip Hspb6 Gabrd Cadps2 Katnbl1 Calm2
Pphln1 Pan3 Smurf2 Arhgap21 Rnpep Puf60 Sptbn1 Ap2m1 Wdfy1 Hpcal1 Gnb1 Pias1 Ubald1 Ddx6 Nrep Pi4ka Lhfpl6 Klc1 Eif2s2 Ube2b Arrdc2 Tram1 Dusp3 Pde10a Pgk1
Ppp1r1b Slc38a2 Selenow Chgb Nars2 Hnrnpk Epb41l1 Tmem65 Tnc Reln Mrpl50 Slc12a5 Gria2 Grin2c Efr3a Elavl3 Wdr13 Nus1 Zswim8 Marchf6 Abcc1 Dohh Atp2b1 Cbln1 Pde6d
Bsn Pitpnb Sptbn2 Elmod1 Ip6k1 Eif5b-ps1

Down-regulated or lower (369):
Acly, Acta2, Adora3, Adra1b, Agt, Akap8l, Alas1, Anapc11, Ank2, Ankrd28, Ap1s2, Apod, Apoe, Aqp4, Arf4, Arid2, Arl8b, Arpc1a, Arrb2, Asic3, Atp1a2, Atp5f1a, Atp5f1c, Atp5mc1, Atp5mc3,
Atp5mf, Atp5po, Atp6v0b, Atp6v1c1, Atp6v1f, Babam2, Bach1, Banf1, Bckdk, Bex3, Brk1, Bsg, Btf3, C18h18orf32, C1qa, Ca2, Calb1, Calm3, Camk2n1, Canx, Cbln2, Ccnt2, Cct2, Cd63, Cdc42,
Cdc50a, Cfl1, Chchd3, Ciao2b, Cic, Cisd2, Cldn11, Cldnd1, Clk4, Clp1, Clta, Cltc, Clu, Cntf, Col4a1, Commd9, Coprs, Cops9, Cox14, Cox19, Cox7a2l, Cox7b, Cryab, Cspg5, Csrp1,
Cstb, Cyb561a3, Cycs, Cyp51, Ddn, Ddx25, Degs1, Dlc1, Dnaja2, Dnajc8, Dock9, Dpcd, Dstn, Dus1l, Dync1i1, Dync1li2, Dynll1, Dynlt3, Eef1b2, Enpp2, Esd, Evi2a, Fabp7, Fads1, Fam89b,
Fbxo9, Fundc1, Gabbr1, Gamt, Gap43, Gatad1, Gbe1, Gda, Gdi2, Glul, Gng3, Gpm6a, Gpm6b, Gsta3, Habp4, Hacd2, Hcfc1r1, Hdac11, Hdgfl2, Higd2a, Hk1, Hmga2, Hmgcs1, Hpca, Hprt1,
Hrk, Hsbp1, Hsd17b12, Hspa8, Hspe1, Id3, Igfbp2, Ikzf5, Itih3, Kank1, Pnp, Lamp1, Lamtor2, Lamtor4, Laptm4b, Lcat, Ldha, Ldhal1, Lin7b, LOC120102456, LOC690109, Lsm5, Luc7l2, Ly6h, Manf,
Map1b, Marcks, Marcksl1, Mbp, Mcrip2, Mdh2, Me3, Meg3, Mif, Mmd2, Mmp14, Mob4, Mobp, Mpc1, Mrpl27, Mrps25, Mrps35, Mrps7, Mt3, Mtmr4, Mvd, Mypop, Nap1l4, Napg, Ncald,
Ncdn, Ndfip1, Ndrg4, Ndufa3, Ndufa5, Ndufb11, Ndufb5, Ndufb7, Ndufb8, Ndufs2, Ndufs7, Necap1, Nefm, Nek7, Nkain4, Nlgn2, Nme1, Nme2, Nnat, Nop10, Npc2, Nptn, Nptxr, Nrsn1, Nsmf,
Nudt4, Os9, Otub1, Pacc1, Park7, Pcbp1, Pcsk1n, Pebp1, Pecr, Pfdn1, Pfdn2, Pfdn5, Pgap6, Pgrmc1, Pitpna, Plbd2, Plekhb1, Plekhb2, Plk2, Pmvk, Pnck, Popdc2, Ppcs, Ppm1a, Ppp1ca,
Ppp2ca, Ppp2cb, Ppp2r5c, Prdx1, Prdx2, Prelid1, Prex1, Prkar1a, Prph, Psat1, Psma4, Psmb3, Psmb4, Psmb7, Psmd3, Psmd6, Ptgds, Plp1, Rab5if, Rad23b, Ran, Rapgef4, Rarres2, Rbbp7, RGD1561181,
RGD1565157, Rhoc, Rit2, Rnase4, Rnd2, Rnf130, Rnf5, Rnh1, Rock2, Rpl10, Rpl10a, Rpl32, Rpl39, Rpl6, Rps10, Rps11, Rps15, Rps17, Rps19, Rps20, Rps3a, Rps8, Rpsa, Rtn4, S100a16,
S100b, Sar1b, Scd2, Scg5, Schip1, Scoc, Scp2, Sdcbp, Sdhb, Selenof, Selenop, Septin2, Septin4, Serp1, Sert1, Setd3, Sirt2, Slc25a4, Slc30a9, Slc39a10, Slc3a2, Slc49a4, Slc4a3, Slc6a1, Smad5,
Smap2, Smim29, Smim48, Sncg, Snw1, Snx3, Sod1, Son, Sorbs1, Spag9, Sparcl1, Spetex2gl1, Srd5a1, Srsf5, Stard7, Stmn1, Sub1, Sv2b, Sypl1, Syt5, Tagln, Tbca, Tceal8, Terf2ip, Tgoln2,
Thra, Thtpa, Tm9sf2, Tmcc2, Tmem176a, Tmem38a, Tmem50a, Tomm20, Tppp3, Tpsb2, Tpt1, Trappc2, Trappc4, Tsc22d1, Tspan3, Ttyh1, Tuba1b, Tubb4b, Uba3, Ubl3, Uchl1, Uqcc2, Uqcrc2, Uqcrh, Usp14,
Vdac3, Vegfa, Vezt, Vsnl1, Wdr1, Wdr83os, Wscd1, Xpo7, Ybx1, Yipf5, Ypel3, Ywhae, Ywhag, Ywhah, Zc3h15-ps3, Zdhhc20, Zfp36l1, Zfp36l2, Zwint

Gene set: Oxcarbazepine-1600 mg/kg in CMC-Rat-Brain-3d
